Ispinesib
Homo sapiens, Enrichr library LINCS L1000 Chem Pert Consensus Sigs

Set type: genes differentially expressed after treatment with a drug or compound
Resource: https://maayanlab.cloud/sigcom-lincs/#/Download

Up-regulated or higher (243):
ABHD4, ACBD3, ACSL1, ACSL3, AHCYL1, ALCAM, ANKRD10, ANKRD28, ANXA5, APOD, ARHGEF2, ASNS, ASS1, ATF2, ATF3, ATF4, ATP2B1, AVL9, BAZ2B, BCAT1, BHLHE40, BHLHE41, BIRC3, BRD2, BSDC1,
BTG1, CASP10, CBLB, CBS, CCL20, CCNI, CD55, CDC25B, CDK17, CDV3, CEBPB, CEBPG, CFB, CHD9, CLDN3, CLGN, CLIC5, COL16A1, COL9A3, CRISPLD2, CST1, CTH, CTSD, CX3CL1, CXCL1,
CXCL2, CXCL3, CXCL5, CXCL6, CXCL8, CYP1B1, CYP51A1, DACH1, DCLK1, DDIT3, DDIT4, DEPTOR, DHCR24, DHCR7, DLK1, DNAJB9, DNAJC12, DNAJC3, DRAM1, EDEM1, EEF2, EIF2AK3, EIF4EBP1, EMP3, ERBB4,
ESR1, FADS1, FASN, FDFT1, FDPS, FKBP11, FOXO3, FRAT2, FTH1, GAS6, GDF15, GFPT1, GRB10, GREB1, HBP1, HERPUD1, HMG20B, HMGB2, HMGCR, HMGCS1, HMGCS2, HMOX1, HSD17B7, HSPA13, HSPA5,
HSPA6, HYOU1, IDI1, IER3, IER5, IL6ST, INHBE, INSIG1, IRAK1, IRS2, IST1, JUND, KIF14, KYNU, LCN2, LDLR, LHFPL2, LONP1, LSS, MAGEA3, MAGEA6, MAP1LC3B, MBOAT7, MGLL, MKNK2,
MLPH, MMP3, MMP7, MPPED2, MSLN, MSMO1, MTHFD2, MUC4, MXI1, MYO1D, MZB1, NAMPT, NANS, NEU1, NFE2L1, NFIL3, NFKB1, NFKBIA, NOTCH2NLA, NPC1, NPIPA1, NR1D2, NR4A2, NSDHL, NUPR1,
OLFM4, P2RX4, PAN2, PCK2, PDZK1IP1, PHF1, PHGDH, PHIP, PID1, PIM2, PIP, PLAT, PLK1, PLPP3, PMAIP1, POU2AF1, PPP1R15A, PSAT1, PTGS2, PYCR1, RAB5A, RAD21, RELB, RETREG2, RIPK2,
RNF19B, RPRD2, RPS6KA2, RRAGD, RYBP, SARAF, SAT1, SATB2, SCD, SCGB1D2, SCGB2A2, SCNN1A, SDCBP, SEC24A, SEC24D, SEC61B, SEL1L3, SERINC5, SERPINA1, SETD5, SFRP4, SHMT2, SIRT1, SLC16A6, SLC1A4,
SLC34A2, SLC38A2, SLC39A8, SLC3A2, SLC7A1, SLC7A11, SLC7A7, SLIT2, SOD2, SPON1, SQLE, SQSTM1, SREBF2, ST6GAL1, STAG2, TAPBP, TBC1D9B, TFF1, TFG, TFPI, TGM2, TJP3, TLK2, TMEM41B, TNFAIP2,
TNFAIP3, TNFAIP6, TNFRSF17, TNIP1, TRIB3, TSC22D3, UFM1, UPF3A, VAT1, VEGFA, WBP2, WIPI1, XBP1, XPOT, XYLT1, YY1AP1, ZCCHC8, ZHX2

Down-regulated or lower (246):
PCLAF ANKRD46 ALDH5A1 RELN ABAT RIDA ACTG2 ABCD3 BEX1 FABP5 CDK1 DEPP1 ANXA10 PLS3 ATP10D CCN2 COPS6 HMOX2 GZMK CXCL14 PSCA ASPH MTCL1 TMEM230 CLU
F2RL1 TMEM106C ST3GAL5 TIMM8B ORMDL2 EED RGS4 SERPINB5 PCCB IFIT1 MXRA7 IFI27 SSBP1 ZNF32 SELENOP SP110 TSPYL5 NIT2 CLNS1A WWTR1 ARG1 CD59 TAGLN PLTP RGS2
TMEM14A EHBP1 PKIA BEX3 EFHD1 HPGD SERPINB9 KRT5 TUBB6 IDH3A COL5A2 FOCAD PEX3 NOP16 NRN1 CYTL1 CYP26B1 POLR2I CYB5A UBE2N ADSL ALG8 RUVBL1 TSPAN13 GBP1
UPK1B TCEAL1 MAP1A ACTN1 RCN2 IGLL1 S100A9 CRCT1 SLC2A1 CALD1 CP GTF2H5 LBH GALC CXCL12 PXMP2 HDDC2 IDH2 SPARCL1 CHEK2 TMEM14B ISG15 CRYAB IFI6 COL3A1
ID2 ECI2 CXCL10 B4GAT1 HSPA8 SELENOT NME1 PSMB3 DNAJA3 EAPP HIGD1A PPIC MRPS28 CNN3 SNRPD3 UBE2A TMEM126B ACOT7 AGK GSTM3 GPX3 CENPX NDUFB6 TPD52L1 CADM1
UBL5 COMMD8 MRPL40 ETFA CBR1 SDHAF3 ALDH1A1 HLTF CCND3 PCYOX1L NFIB MTHFD1 DLC1 BPHL SLC25A4 RSAD2 SYNM RANBP1 MFF POLR3K GJA1 ASPN AHNAK2 POLR2F LYZ
SNAPC5 CCDC85B POLE2 LAMA3 ITGB1BP1 POP4 RANBP6 POP5 APOL1 FYB1 AP3M2 NME4 POLR2L PSMB9 ACAT1 HSD17B2 LOXL1 STK17A ADA MGP VAMP5 DKK1 TSPAN6 PRF1 ADAM19
LTBP1 P2RY14 A2M CCNE1 PRSS3 TRIM22 ENDOD1 ATP1B1 EEF1E1 EFEMP1 MRPS12 FKBP3 GSTA4 MX1 DCXR NDUFB2 EFNB2 ENTPD3 TMEM47 VRK1 MRPL17 ARPC1A TPM1 CROT TOMM22
UCHL1 MUC5AC ID3 PPP1R3C ODC1 ANGPT1 MYCBP CXCL9 PFN2 RPP40 JAG1 SNRNP25 COA3 FIS1 ACTA2 NUTF2 BANK1 LYRM4 SNU13 TMEM50B MRPL20 THAP12 FBXO3 GTF2A2 AKR1B10
POSTN CSRP2 PCNA SKP1 SELENOW F12 LDHB KRT16 GINS1 ZWINT CHCHD7 SCP2 PRSS23 DLD ASF1A TPM2 STOM S100A8 CLTB RPS4Y1 NIPSNAP1
